Gene set: LJP008 HCC515 24H-C646-10
Species: Homo sapiens
Database: Enrichr library LINCS L1000 Chem Pert
Set type: genes differentially expressed after treatment with a drug or compound
Resource: https://clue.io/

Up-regulated or higher (63):
CP, HSPB8, SDC4, ABCC3, SPP1, ALDH3A2, SLC26A2, SLC75A1, DEFB1, HLA-DQA1, ABCA1, TNFRSF10B, EGFR, GLRX, SRGN, EPHA2, HGF, LMNA, ATP1B1, ETS2, SLC30A1, SQSTM1, PHLDA1, MYLK, CHI3L1,
SLC5A3, ZMYND8, RGS1, COL6A1, LEPROT, VAT1, BASP1, SATB1, TM4SF1, SLC34A2, DUSP1, LAMB3, NNMT, MAF, GREM1, IDS, TRIM22, KRT7, MET, F13A1, LXN, MYH11, NAV2, TRIM29, AHR,
TIPARP, REEP5, CEACAM6, NFKBIA, PNMA2, TSKU, RND3, OLFM4, TFPI, TPP1, STAB1, GEM, H2AC6

Down-regulated or lower (69):
- ASF1B (anti-silencing function 1B histone chaperone)
- ASPM (assembly factor for spindle microtubules)
- ATAD2 (ATPase family AAA domain containing 2)
- BIRC5 (baculoviral IAP repeat containing 5)
- CCNA2 (cyclin A2)
- CCNB2 (cyclin B2)
- CDC20 (cell division cycle 20)
- CDC45 (cell division cycle 45)
- CDK1 (cyclin dependent kinase 1)
- CENPF (centromere protein F)
- CENPU (centromere protein U)
- CEP55 (centrosomal protein 55)
- CSTA (cystatin A)
- DLGAP5 (DLG associated protein 5)
- DLK1 (delta like non-canonical Notch ligand 1)
- DNTT (DNA nucleotidylexotransferase)
- DTL (denticleless E3 ubiquitin protein ligase adapter)
- ESPL1 (extra spindle pole bodies like 1, separase)
- EZH2 (enhancer of zeste 2 polycomb repressive complex 2 subunit)
- FANCI (FA complementation group I)
- FEN1 (flap structure-specific endonuclease 1)
- GINS1 (GINS complex subunit 1)
- GINS2 (GINS complex subunit 2)
- HBD (hemoglobin subunit delta)
- HBE1 (hemoglobin subunit epsilon 1)
- HLA-DQA1 (major histocompatibility complex, class II, DQ alpha 1)
- HMGB2 (high mobility group box 2)
- HMMR (hyaluronan mediated motility receptor)
- IDH2 (isocitrate dehydrogenase (NADP(+)) 2)
- KIF14 (kinesin family member 14)
- KIF20A (kinesin family member 20A)
- LBR (lamin B receptor)
- LIG1 (DNA ligase 1)
- LMNB1 (lamin B1)
- LMO4 (LIM domain only 4)
- LTF (lactotransferrin)
- MAD2L1 (mitotic arrest deficient 2 like 1)
- MAL (mal, T cell differentiation protein (MAL blood group))
- ME2 (malic enzyme 2)
- MEF2C (myocyte enhancer factor 2C)
- MFAP5 (microfibril associated protein 5)
- MYBL1 (MYB proto-oncogene like 1)
- NCAPG2 (non-SMC condensin II complex subunit G2)
- NEB (nebulin)
- NEK2 (NIMA related kinase 2)
- NR2F2 (nuclear receptor subfamily 2 group F member 2)
- NUSAP1 (nucleolar and spindle associated protein 1)
- PBK (PDZ binding kinase)
- PLK1 (polo like kinase 1)
- POLE2 (DNA polymerase epsilon 2, accessory subunit)
- PRC1 (protein regulator of cytokinesis 1)
- PRKAR2B (protein kinase cAMP-dependent type II regulatory subunit beta)
- PXMP2 (peroxisomal membrane protein 2)
- RAD51C (RAD51 paralog C)
- RBM3 (RNA binding motif protein 3)
- RRM2 (ribonucleotide reductase regulatory subunit M2)
- SMC4 (structural maintenance of chromosomes 4)
- STMN1 (stathmin 1)
- SUV39H1 (SUV39H1 histone lysine methyltransferase)
- TARBP1 (tRNA guanosine 2 -O-methyltransferase TARBP1)
- TMEM97 (transmembrane protein 97)
- TMPO (thymopoietin)
- TOP2A (DNA topoisomerase II alpha)
- TRIP13 (thyroid hormone receptor interactor 13)
- TTK (TTK protein kinase)
- TYMS (thymidylate synthetase)
- UBE2S (ubiquitin conjugating enzyme E2 S)
- USP13 (ubiquitin specific peptidase 13)
- YKT6 (YKT6 vesicular SNARE protein)
